GSE110178 5 V 6 TRANYLCYPROMINE MOUSE
Mus musculus, Enrichr library RummaGEO DrugPerturbations 2025

Study: GSE110178
Set type: genes differentially expressed after treatment with a drug or compound
Resource: https://rummageo.com/

Up-regulated or higher (1636):
Aacs, Aagab, Aak1, Abca7, Abcc2, Abcc3, Abcd1, Abcd2, Abcg1, Abhd14b, Abhd16a, Abhd2, Abhd4, Abhd5, Abhd6, Abi3, Ablim1, Abr, Abraxas2, Abtb1, Acaa2, Acap2, Ccr10, Acot11, Acot7,
Acot9, Acox1, Acox3, Acp3, Acp5, Acsf2, Acsl1, Acss1, Acta2, Acy1, Acy3, Ada, Adam10, Adam15, Adam9, Adcy7, Add3, Adgre1, Adgre5, Adgrg3, Adgrl4, Adh5, Adipor1, Adipor2, Adissp,
Adrb2, Adss1, Aebp1, Aftph, Aga, Agap2, Ago4, Agpat3, Agps, Agtrap, Ahcyl2, Aifm2, Aim2, Akap12, Akap3, Akna, Akr1b1, Alas1, Aldh1a3, Aldh1b1, Aldh1l1, Aldh2, Aldh3b1, Aldoc, Alox5ap,
Als2cl, Ambp, Amot, Ampd3, Amz1, Ankrd22, Ankrd40, Ankrd44, Antxr2, Anxa1, Anxa11, Anxa3, Anxa5, Anxa6, Aoah, Ap1m2, Ap5b1, Ap5s1, Ap5z1, Apaf1, Apbb1ip, Aph1b, Aplp2, APOBEC3H, Apobr,
Apoc2, App, Arel1, Por, Arg2, Arhgap15, Arhgap17, Arhgap18, Arhgap24, Arhgap27, Arhgap31, Arhgap4, Arhgap45, Arhgap9, Arhgdib, Arhgef11, Arhgef18, Arhgef3, Arhgef6, Arid3a, Arl11, Arl5c, Arl6ip1, Arl8b, Armc8,
Arpc2, Arpc3, Arpin, Arrb2, Arrdc4, Arsb, As3mt, Asah2, Asdurf, Asph, Atf6b, Atg101, Atg14, Atg4c, Atg7, Atl1, Atosb, Atp13a2, Atp13a4, Atp1a3, Atp1b1, Atp2a3, Atp6ap1, Atp6v0c, Atp6v1a,
Atp6v1b2, Atp6v1c1, Atp6v1e1, Atp6v1g1, Atp6v1h, Atp7b, Atp8b4, Atraid, Atrnl1, AU040320, Azin2, B2m, B3galt4, B3galt5, B3gnt2, B3gnt3, B3gnt8, B4galnt1, B4galnt4, B4galt1, B4galt5, B4galt6, Bace1, Baiap2, Bak1,
Bambi, Bcat2, Bckdha, Bcl11b, Bcl2l14, Bcl3, Bdh1, Becn1, Bet1l, Bhlhe40, Bin1, Bin3, Birc2, Bltp3b, Blvra, Bmal1, Bmf, Bmx, Brip1, Bspry, Btbd3, Btd, Btla, C1galt1c1, Cacfd1,
Calhm2, Calm1, Calr, Calu, Camk1g, Camk2d, Camkk1, Camkk2, Camsap2, Camta1, Cant1, Capg, Capn1, Card11, Card14, Card19, Card6, Carns1, Casp2, Casp8, Casp9, Cass4, Cast, Cblb, Cbx2,
Cbx6, Ccdc180, Ccdc32, Ccdc69, Ccdc80, Ccdc85a, Ccdc97, Ccl24, Ccm2, Ccm2l, Ccn3, Ccng2, Ccnjl, Ccpg1, Ccz1, Cd14, Cd180, Cd200r1, Cd24a, Cd274, Cd276, Cd28, Cd300a, Cd300lb, Cd300lf,
Cd300lg, Cd33, Cd37, Cd38, Cd44, Cd47, Cd52, Cd53, Cd68, Cd74, Cd80, Cd82, Cd84, Cdc42bpb, Cdh23, Cdk18, Cdk2ap2, Cdkn1c, Cdkn2d, Cdr2, Cds2, Cebpa, Cebpb, Cebpd, Cebpe,
Cela1, Celf2, Cemip2, Cep85l, Cerk, Cfap57, Cfp, Chdh, Chmp1a, Chmp2a, Chn2, Chp1, Chpf2, Chst1, Chst12, Chst15, Cisd3, Cish, Ckb, Clcn3, Cldn15, Clec12a, Clec4d, Clec5a, Clec7a,
Cln8, Clstn1, Clta, Cmpk2, Cmtm3, Cmtm6, Cndp2, Cnn2, Ccr4, Cnpy3, Cnpy4, Cnst, Cntnap1, Col11a2, Col1a1, Col4a2, Colec12, Colgalt1, Copb2, Cops3, Coq8a, Coro1a, Coro1b, Coro7, Cotl1,
Cp, Cpne2, Cpne3, Cpq, Cracr2a, Cradd, Creb3, Creb3l1, Creg1, Crot, Csf1, Csf2rb, Csf3r, Cst7, Cstb, Ctbs, Scp2, Ctnna2, Ctps2, Ctsa, Ctsb, Ctsd, Ctse, Ctsg, Ctss,
Ctsz, Cttnbp2, Cxcr4, Cyb5a, Cyba, Cybb, Cyfip1, Cyp26a1, Cyrib, Cysltr1, Cyth1, Cytip, Cyth4, Dab1, Dapk2, Dazap2, Dbnl, Dcaf8, Decr2, Dedd2, Dennd11, Dennd1c, Dennd2d, Dennd3, Dennd5a, Depdc1b,
Deptor, Derl1, Dgat1, Dgat2, Dgka, Dgkd, Dgkg, Dgkz, Dhdds, Dhrs1, Dhrs3, Hrh2, Dhx58, Diaph2, Dio2, Dipk1a, Dixdc1, Dlg4, Dmkn, Dmxl2, Dnajb11, Dnajc10, Dnajc12, Dnajc14, Dnajc3,
Dnase1l1, Dnmt3l, Dock1, Dock7, Dock9, Dok2, Dok3, Dpagt1, Dpcd, Dpp3, Dse, Dstn, Dtx3l, Dynlt5, Dzip1, E2f2, Ebi3, Ebp, Ece1, Echs1, Edem1, Ednrb, Eef1a1, Eeig1, Efemp2,
Efhd2, Efr3a, Ehbp1, Ehd1, Ehd4, Ehhadh, Lbp, Eif2ak3, Eif4e3, Elane, Elf1, Elmo1, Elmod3, Elovl7, Emilin1, Emilin2, Emp3, Enpp4, Enpp5, Entpd1, Entpd5, Entpd7, Entrep3, Erap1, Erich5, Erlin1,
Erln, Ermp1, Ero1b, Erp29, Esd, Espnl, Esyt1, Esyt2, Ethe1, Ets1, Evi2a, Evi2b, Evl, Exoc2, Exoc6b, F10, F7, F9, Fads6, Fam107b, Fam110c, Fam114a1, Fam135b, Fam167b, Fam168b,
Fam217b, Fam222b, Fam234a, Fam78a, Fam89b, Fbxl2, Fbxl5, Fbxl8, Fbxo31, Fbxw4, Fcer1g, FCGR1A, Fcgrt, Fcrl5, Fermt3, Fes, Ffar2, Fgd2, Fgd4, Fgd6, Fgl2, Fhip1a, Fkbp14, Fkbp1b, Flad1,
Flot1, Flot2, Fmnl1, Fmnl2, Fmo5, Fnbp1l, Fndc3b, Frzb, FTL, Fuca1, Fuca2, Fut4, Fut8, Fxyd1, Fxyd5, Fxyd7, Fzd3, G6pdx, Gab2, Gabarap, Gabarapl1, Gadd45a, Gak, Galc, Galns,
Galnt11, Galnt12, Galnt18, Galnt2, Galnt3, Galnt4, Galnt9, Gapt, Gas2, Gas7, Gatm, Gba1, Gca, Gclm, Gdf11, Gdf7, Gfi1, Ggct, Ggta1, Gla, Glb1, Glce, Glipr1, Glipr1l1, Glipr2,
Glis3, Glmp, Glrx, Gltp, Glud1, Glul, Gm2a, Gmfg, Gmip, Gnai3, Gng10, Gng2, Gngt2, Gnpda1, Gns, Golga7, Gorasp1, Gorasp2, Gosr1, Gpat3, Gpcpd1, Gpr132, Gpr160, Gpr65, Gpr84,
Gpsm3, Gpx1, Gpx3, Gpx4, Gramd1b, Gramd2b, Grina, Grk2, Grk5, Grn, Gsdmd, Gtsf1l, Gusb, Gsr, Hacd4, Hal, Hbp1, Hcls1, Hcst, Hebp1, Hectd3, Herc3, Hexa, Hfe, Hic1,
Hif1a, Hip1r, Hivep3, Hk3, HLA-DMB, HLA-DOA, HLA-DOB, Hltf, Hlx, Hmox2, Hnmt, Cpd, Hook1, Hopx, Hoxb4, Hp, Hpgd, Hpgds, Hps1, Hps3, Hps4, Hpse, Hs1bp3, Hsd17b11, Hsd17b14,
Hsd3b7, Hsdl2, Hspa5, Hspa8, Hspbp1, Htatip2, Htr2a, Hvcn1, Dap, Icam1, Icosl, Idh1, Idua, Iffo2, IFI27L2, Ifi30, Ifi35, Ifih1, Ifit2, Ifnar1, Ifnar2, Ifngr1, Ifngr2, Ift172, Ift46,
Ift57, Igf1, Igf2bp1, Igfbp4, Igfbp6, Igsf6, Igsf8, Ikbip, Ikbke, Ikzf1, Ikzf3, Il10ra, Il10rb, Il12rb1, Il13ra1, Il16, Il18, Il1r2, Il1rl2, Il2rg, Il33, Il36g, Il6ra, Il6st, Inpp4a,
Inpp5j, Inpp5k, Insl6, Ints12, Invs, Ipcef1, Iqsec1, Iqsec2, Irag2, Irak2, Irak4, Irf1, Irf5, Irf7, Irf8, Irf9, Isg20, Itga4, Itga6, Itgam, Itgb2, Itgb5, Itgb7, Itih5, Itm2b,
Itm2c, Itpripl1, Itpripl2, Itsn1, Jade2, Jak1, Jak2, Jaml, Jdp2, Jmjd8, Josd2, Jup, Kansl1, Kat2b, Kcng2, Kcnh5, Kcnh7, Elk1, Kcnj2, Kctd17, Kctd20, Kdelr3, Kdm7a, Khk, Khnyn,
KIAA0040, Kif13b, Kif19a, Kif1b, Kif1c, Mpp1, Klf2, Klf3, Klf5, Klf9, Klhl5, Kremen1, L3mbtl1, Lamb3, Lamp1, Lamp2, Lamtor2, Lamtor4, Laptm5, Lasp1, Lats2, Layn, Lbh, Lbr, Lcn2,
Lcp2, Ldaf1, Ldah, Ldlrad3, Ldlrap1, Leprot, Lfng, Lgals1, Lgals3, Lgals3bp, Lgals8, Lgalsl, Lgmn, Lhfpl1, Lhpp, Lhx6, Lima1, Limd2, Limk1, Limk2, Lin28a, Lipa, Lipe, Litaf, Lmbr1l,
Lmo1, Lnx2, Lpcat1, Lpcat2, Lpgat1, Lpin1, Lrch1, Lrg1, Lrig1, Lrrc20, Lrrc25, Lrrc61, Lrrc75a, Lrrk2, Lrrn2, Lsm6, Lsp1, Lst1, Lta4h, Ltbr, Ly6e, Ly9, Lyl1, Lyn, Lynx1,
M6pr, Macir, Mad2l1bp, Maged1, Man1a, Man1c1, Man2a1, Man2b1, Manba, Manea, Mansc1, Map1lc3b, Map2k4, Map3k1, Map3k20, Map3k3, Map4, Map4k2, Gck, Map4k4, Map4k5, Mapk1, Mapk3, Mapk4, Mapk7, Mapkapk2,
Mapkapk3, Marchf2, Matk, Mavs, Mbnl2, Mbnl3, Mcee, Mcfd2, Mdh1, Mefv, Megf9, Meis1, Hgf, Mfge8, Mfsd1, Mfsd6, Mgat4a, Mgst1, Mgst2, Mgst3, Mical2, Micall2, Micu1, Mid1ip1, Mief2,
Miga1, Milr1, Mindy1, Mip, Mitf, Mknk1, Mkrn1, Mlkl, Mlycd, Mmp12, Mmp19, Mmp8, Mob3b, Mocos, Mgat1, Mogat2, Mpnd, Mpo, Mppe1, Mpv17l2, Mr1, Mroh1, Mrtfa, Msn, Msra,
Msrb1, Mag, Psap, Mtf1, Mtfr2, Mtm1, Mtmr1, Mtmr3, Mtss1, Mtus1, Mvb12b, Mvp, Mxi1, Myadm, Myd88, Myl10, Mylk, Myo15b, Myo1d, Myo1f, Myo1g, Myo7a, Myt1l, Mzf1, N4bp2l1,
Nacc2, Nadk, Naga, Nagk, Naglu, Nagpa, Napsa, Nat8l, Nceh1, Ncf1, Ncf4, Ncoa3, Ncstn, Ndufa8, Ndufb5, Nebl, Nectin2, Nedd9, Nemp1, Net1, Neurl1a, Nfam1, Nfatc2, Nfe2, Nfe2l2,
Nherf1, Nhsl2, Nim1k, Ninj1, Nkiras2, Nlrc4, Nlrx1, Nmrk1, Noct, Nod1, Npc2, Npl, Cnp, Nqo2, Nrg1, Nrg2, Nrg4, Nrp1, Nrp2, Nrros, Nuak2, Nub1, Nucb1, Nucb2, Nudt19,
Nudt4, Nudt8, Nxpe2, Nxpe4, Ocm, Olfm1, Olfml2b, Olr1, Orai1, Os9, Osbp, Osbpl2, Osbpl9, Ostf1, Ostm1, Otos, Otulinl, Oxr1, P2rx1, P2rx3, P2rx4, P2rx7, P2ry13, P2ry2, P4hb,
Padi4, Pafah2, Pak3, Palm, Pag1, Paqr7, Parp10, Parp14, Parp9, Parvg, Pbx3, Pbxip1, Pcdh17, Pcdha6, Pcdha8, Pcdhgc3, Pcp4l1, Pctp, Pcyox1, Pcyox1l, Pcyt1b, Pdcd4, Pde2a, Pde7a, Pde8a,
Pdia4, Pdk1, Pdk3, Pdlim2, Pdxdc1, Pecam1, Pecr, Peli2, Pelo, Pgam1, Pgap2, Pgap6, Pgcka1, Pgd, Ggt1, Pgk1, Pglyrp1, Pgm1, Phactr2, Phaf1, Phc2, Phf19, Phyh, Pi16, Piga,
Pigk, Pigs, Pigt, Pik3ap1, Pik3c2g, Pik3cb, Pik3cd, Pik3cg, Pik3ip1, Pik3r5, Pik3r6, Pim1, Pim2, Pip4k2b, Pitpnm1, Pkn1, Pak1, Pla2g15, Pla2g4a, Plac8, Plagl2, Plau, Plaur, Plbd1, Plcb2, Plcg2,
Plcl1, Plcl2, Plcxd2, Pld1, Pld2, Pld4, Plekha2, Plekha6, Plekha8, Plekhb2, Plekhf1, Plekhg3, Plekhm1, Plekhm2, Plekho1, Plekho2, Plgrkt, Plin2, Plin3, Plppr3, Pls3, Plscr3, Plxnd1, Pmm2, Pnkp,
Pnp, Pnpla2, Pnpla7, Pnpo, Polm, Polr3c, Pomgnt2, Pon3, Pou2f2, Pou6f1, Ppdpf, Ppfibp1, Ppm1f, Ppm1h, Ppp1r11, Ppp1r18, Ppp1r21, Ppp2cb, Ppp2r5a, Ppp2r5c, Ppp3ca, Ppp6r1, Pptc7, Pram1, Prdm2,
Prdx5, Prex1, Mbp, Prickle3, Prkacb, Prkag2, Prkcb, Prkcd, Prkcz, Prr13, Prrc1, Prss16, Prss57, Cap1, Prtn3, Psmb10, Psmb8, Psmb9, Psme2, Pstpip1, Pstpip2, Ptafr, Ptges3l, Ptgfrn, Ptgr1,
Ptgs1, Ptk2, Ptk2b, Ptpn1, Ptpn18, Ptpn6, Ptprc, Ptpre, Ptprj, Pts, Pttg1, Pwwp2b, Pxk, Pxylp1, Pycr2, Pygl, Qsox1, Rab11fip3, Rab11fip4, Rab17, Rab19, Rab20, Rab23, Rab27a, Rab29,
Rab31, Rab32, Rab37, Rab3gap2, Rab5b, Rab5c, Rab6a, Rab7b, Rab8a, Rab8b, Rac2, Ralb, Ramp1, Rap1gap2, Rapgef5, Rapsn, Rara, Rarb, Rasa2, Rasal3, Rasd1, Rasgrp2, Rasgrp3, Rassf2, Rassf3,
Rassf5, Rbfox2, Rbm20, Rbms1, Rbpj, Rcbtb1, Rcsd1, Rdh12, Rec114, Reep3, Rell1, Relt, Renbp, Retreg1, Retreg3, Rgcc, Rgl1, Rgs14, Rgs19, Rgs3, Rgs8, Rgsl1, Rhbdf2, Rhog, Rhoj,
Rhou, Ric1, Ric8a, Rida, Rilpl2, Rin2, Rassf4, Rin3, Rinl, Ripk1, Ripk2, Ripor2, Rnase4, Rnasel, Rnd1, Zfp36, Rnf157, Rnf183, Rnf217, Rnf38, Rnh1, Rogdi, Rom1, Rph3a, Rps6ka1, Rps6ka3,
Rps6ka4, Rspo1, Rsu1, Rtf2, Runx1, Rusc1, S100a1, S100a11, S100a4, S100a6, S1pr1, S1pr3, Samd9l, Samhd1, Sash1, Sash3, Sbno2, Scamp1, Scamp2, Scarb2, Scarf1, Scly, Scpep1, Sdc1, Sdf2l1,
Sec14l1, Sec23a, Sec24d, Sec31a, Secisbp2l, Sel1l, Selenom, Selenon, Selenop, Sell, Sem1, Sema3a, Sema3g, Sema4a, Sema4c, Sla, Septin1, Septin10, Septin8, Septin9, Sergef, Serinc3, Sesn1, Sesn3, Sestd1,
Sft2d2, Sfxn3, Sgk3, Sgms2, Sgpp1, Sgsh, Sh3bp1, Sh3bp5, Sh3kbp1, Sh3tc1, Sharpin, Shisa5, Shoc2, Shtn1, Siae, Sidt2, Sigirr, Sik1, Sim2, Sipa1, Sipa1l2, Sirpa, Sirt2, Sirt3, Sirt7,
Six1, Skap2, Skic3, Slc11a1, Slc12a6, Slc15a3, Slc16a7, Slc17a9, Slc18a1, Slc25a12, Gda, Slc25a44, Slc25a45, Slc26a1, Slc26a11, Slc26a6, Slc29a3, Slc2a3, Slc2a6, Slc2a9, Slc35a5, Slc35b4, Slc35c1, Slc35f6, Slc36a3,
Slc36a4, Slc37a3, Slc38a2, Slc38a4, Slc38a7, Slc39a4, Slc39a6, Slc40a1, Slc44a1, Slc44a2, Slc48a1, Slc49a4, Slc4a8, Slc50a1, Slc52a3, Slc66a2, Slc66a3, Slc67a1, Slc6a13, Slc7a7, Lat2, Slc8a1, Slc8b1, Slco4a1, Slitrk6,
Slpi, Sltm, Smad3, Smap2, Smarca2, Smarcd2, Smim11, Smim14, Smpdl3a, Snai3, Snap29, Snap47, Snapc5, Snapin, Sncaip, Snrk, Sntb1, Snx10, Snx18, Snx2, Snx20, Snx6, Snx7, Snx9, Soat1,
Sod1, Xdh, Sord, Sort1, Sowahc, Sp100, Spaca9, Spata13, Spg21, Spi1, Spop, Spring1, Sptlc2, Sqor, Sri, Srr, Srxn1, St14, St3gal2, St6gal1, St7, Stambpl1, Stard8, Stat1, Stat2, Stat4,
Stim2, Sting1, Stk10, Rp2, Stk24, Stk26, Stk4, Stn1, Stom, Stt3b, Stx11, Stx2, Stx7, Stx8, Sulf2, Sumf2, Sun2, Surf4, Susd1, Susd3, Susd5, Susd6, Svbp, Synj2, Syt11,
Syt8, Sytl1, Tagap, Tagln2, Taldo1, Tap1, Tapbp, Tapbpl, Tapt1, Tasl, Tbc1d10c, Tbc1d2, Tbc1d20, Tbc1d23, Tbc1d24, Tbc1d2b, Tbc1d8, Tbcel, Tbrg1, Tbxas1, Tcf19, Tcf7l2, Tcirg1, Tcn2, Tcp11l1,
Tecpr1, Tent5a, Tex264, Tfec, Tgfbr2, Tgif1, Themis2, Thsd1, Thy1, Tifa, Tifab, Timp2, Tinagl1, Tjp3, Tkt, Tlcd2, Tle5, Tle6, Tlr2, Tlr4, Tlr7, Tlr8, Tlr9, Tm2d2, Tm7sf3,
Tmbim6, Tmc4, Tmc8, Tmcc3, Tmed10, Tmed3, Tmem106c, Tmem108, Tmem141, Tmem143, Tmem150b, Tmem154, Tmem156, Tmem176a, Tmem176b, Tmem185a, Tmem229b, Tmem260, Tmem268, Tmem273, Tmem38b, Tmem40, Tmem47, Tmem50a, Tmem62,
Tmem71, Tmem98, Tmsb10, Tmsb4x, Tmx4, Tnfaip1, Tnfaip2, Tnfaip8l1, Tnfaip8l2, Tnfrsf13b, Tnfrsf1a, Tnfrsf8, Tnfsf14, Tnfsf9, Tnip1, Tnni2, Tor1aip1, Tor1b, Tor4a, Tpcn1, Tpd52, Traf3ip2, Traf3ip3, Trafd1, Trappc10,
Trappc2l, Trem1, Treml2, Trerf1, Trex1, Trh, Trib1, Trim14, Trim16, Trim21, Trim26, Trim6, Trim68, Trip6, Trpc4ap, Trpm2, Trpt1, Trpv2, Tspan14, Tspan32, Tspoap1, Ttbk2, Ttc12, Ttc21a, Ttc21b,
Ttc38, Ttc5, Ttc7, Ttll9, Ttyh3, Tuba1a, Tubb6, Twf2, Txndc16, Txnrd1, Tyrobp, Uap1l1, Uba7, Ubash3a, Ube2d1, Ube2l6, Ube2q1, Ubl3, Uck2, Ucp2, Ugdh, Ugp2, Ulbp1, Unc13c, Unc93b1,
Usb1, Usp12, Usp25, Usp3, Usp44, Vash2, Vasp, Vav1, Vcan, Vdr, Vegfa, Vgll4, Vim, Vipas39, Virma, Vps18, Vps26c, Vsig10l, Vsir, Was, Wbp1, Wbp2, Wdfy2, Wdr35, Wdr41,
Wdr81, Wfs1, Wipf1, Wls, Wwp2, Xbp1, Xrcc4, Xtbd1, Yipf1, Ykt6, Ythdf2, Ywhah, Zbed3, Zbtb7b, Zbtb8os, Zc3h12d, Zc4h2, Zdhhc7, Zdhhc9, Zeb2, Zfand3, Zfp217, Zfp287, Zfp36l1, Zfp488,
Zfp516, Zfp57, Zfp637, Zfp710, ZNF221

Down-regulated or lower (1296):
Lrrfip2, Tspan13, Chd1, Fancb, Arhgap28, Noa1, Wdr75, Lancl1, Dgkh, Rev1, Gtf3c5, Dnajb1, Wdr46, Plekha7, Cox6b2, Lcp1, Pex6, Basp1, Stat5a, Spin4, Nfx1, Kcmf1, Rbm10, Ewsr1, Rpl19,
Nmnat2, Hspa4l, Gpam, Podxl, Ano3, Gata2, Eif3i, Myo1e, Homer2, Ppic, Bend3, Slc25a23, Pcbd1, Surf2, Tjap1, Ccser1, Psd3, Ruvbl1, Zfp664, Krt9, Hmga2, Tshz1, Drg1, Arfgef3, Kifbp,
Kcnk5, Gask1b, Ston2, Penk, Ripor1, Dpf2, Mark3, Emc8, Arfrp1, Taf1d, Mrto4, EIF2S3, Cbx1, Gsn, Orc6, Inpp1, Tcp1, Bcl2l13, Repin1, Ubr7, Phf14, Nap1l1, D630045J12Rik, Sfmbt2, Supt16,
Sqle, Kcnk2, Cxxc5, Ptgis, Ddx18, ZNF446, Ctcf, Msmo1, Ccdc6, Chchd4, Cnbp, Tgfbrap1, Ntn4, Mtap, Ing2, Slco3a1, Timm29, Serpinb2, Nudt12, Galnt7, Mthfd1, Lratd1, Ubxn1, Strbp, Fbxo3,
Zcchc24, Ubl4a, Nop16, Erlin2, Nhsl1, Rpl22, Msto1, Tmem121, Tex10, Krit1, Carm1, Npm3, Slc6a8, Adgrl1, Egln3, Cct2, Rabggtb, Zfp704, Cdca7, Haspin, Get4, Dtd1, Rabl6, Cdk16, Pou2f1,
Eif4b, Cct8, Clcn6, Ube3c, Iqgap2, Eif4a3, Rnmt, Dcp1a, Sod2, Nab2, Srrm1, Pitpnm2, Nbea, Capn10, Psmd8, Marveld1, Rangrf, Rnf187, Spata24, Utp15, Kif7, Zc3hc1, Rundc3b, Pkmyt1, Hsp90aa1,
Rfwd3, Dmwd, Rassf8, Trappc4, Eif2b5, Nanos1, Nhsl3, Nsf, Chpf, Inka2, Ctdspl, Podnl1, Bms1, Akt3, Cep89, Glt8d1, Champ1, Tmem39b, Ktn1, Klhl23, Grm6, Als2, Hinfp, Dapp1, Macroh2a2,
Map3k7, Atg12, Pbx4, Rerg, Kpnb1, Acad9, Ahctf1, Psmc5, Pmpca, Dcaf15, Wsb1, Tbc1d12, Hat1, Usp1, Aldh16a1, Rraga, Lix1l, Maea, Epdr1, Zfpm1, Sae1, Hdac2, Lamtor3, Ipo5, Fabp5,
Hadh, P3h3, Fktn, Phpt1, Lztfl1, ZNF324, Slc9a9, Cdc23, Cfap298, Epcip, Dtl, Ssr1, Frem2, Epcam, Ahnak, Pip4k2a, Kcnn4, Mars2, Gtf2h3, Fam174b, Mat2a, Spns2, Tmem215, Tmem138, Endov,
Slc22a3, Shmt1, Igfbp7, Snrnp27, L2hgdh, Prodh, Syce2, Ercc8, Lyar, Col1a2, Insm1, Padi2, Pfkm, Stxbp4, Wdr12, Smc5, Ppp1r14b, Tcf3, Fbl, Zfp280d, Rab38, Pnn, Slain1, Elp5, Fgf15,
Ttyh2, Gtf3c4, Smyd5, Ccdc86, Alg10, Ptcd3, Celf5, Ppia, Aatf, Tgm3, Marchf9, Dnaja2, Suv39h1, Zfp36l2, Erf, Nop58, Prelid2, Srsf5, Flcn, Dennd2c, Uqcc1, Elf2, Hspa4, Cct6a, Tie1,
Hdc, Tmem59, Slc22a17, Nop2, Rhobtb3, Snx24, Med22, Fance, Slc25a5, Qrich1, Cmtm4, Cdv3, Ptar1, Tshz2, Dnajc9, Lypd6b, Hoxa6, Ipo9, Mov10, Phb2, Mta2, Cfap20dc, Klc2, Otub2, Nelfb,
Fbxo45, Wdr43, Usp10, Skp2, Gpx8, Adamts20, Sh3pxd2a, Tgif2, Id2, Cul7, Rbx1, Dysf, Vangl2, Syngr1, Hoxa5, Slc40a1, Ecd, Eef1d, Rbbp7, Dstyk, Nt5dc2, Ca8, Gata1, Mpg, Akap8,
Polr3e, Cct7, Iffo1, Mrgbp, Oxsr1, Ppm1e, Fubp3, Aplp1, Lrp1, Lyrm4, Procr, Alg2, Dusp2, Garem1, Ltk, Flrt2, Slc29a1, Cdk10, Ngly1, Spag9, Dhx33, Arhgap23, Ccdc88a, Trps1, Ralgps2,
Ints7, Serpine2, Rcn1, Lrfn1, Ilf2, Prpf19, Slc11a2, Cdc20, Itpkc, Ppp5c, Tsr1, Nalf1, Dctd, Hoxa7, Rprd1a, Mrps23, Ezh2, Dcakd, Plekha5, Hspa14, Gzmb, Dcaf6, Snrpd1, Cd320, Csgalnact1,
Sf3a3, Leo1, Zranb1, Arhgap35, Bmpr2, Cct3, Hnrnpf, Pla2g6, Ssx2ip, Msh2, Gars1, Rdh11, Hspe1, Zfp503, Egr1, Gmnn, Kcnh2, Maoa, Mrps27, Kctd8, Eif1ad, Impdh2, Rsl1d1, Ruvbl2, Kank2,
Npepl1, Txnrd3, Noc3l, Swi5, Lap3, Dazap1, Sinhcaf, Tmem11, Nars1, Oxct1, Hebp2, Zfp703, Smyd2, Abcf2, Knl1, Prickle1, Ahcy, Dennd4a, Nelfa, Col4a1, Clns1a, Jade3, Igfbp5, Fam133b, Tmem39a,
Prmt5, Ahsg, Dnajc2, Snrpd2, Paxbp1, Rlf, Ccna2, Iah1, Tnik, Serpinb7, Gna11, Traf4, Adcy6, Fam114a2, Cops4, Ranbp1, Myo9a, Dspp, Stmn1, Jmjd6, Nucleolin, Mthfd2, Hspd1, Eif3g, Ddx21,
Hnrnpu, Krabd3, Nop10, Fzd4, Hlf, Isoc1, Lonp1, Ptgr3, Focad, Ddx1, Eif3m, Gpn3, Prdx3, Fam32a, Phtf2, Unc119b, Zc3h15, Bod1, Tbc1d22b, Bag2, Cry1, Hirip3, Etnk2, Ak1, Sbk1,
Tinf2, Ybx1, Nup54, Mdga1, Noc2l, Dgcr8, Rabgap1, Cd55, Mex3b, Arih2, Rrm1, Pcgf6, Usp39, Zcchc9, Asxl3, Lmnb1, Dusp4, Lrrc38, Smad1, Ubtf, Epha3, Ptprk, Bcl2l1, Ythdf1, Ca2,
Rhoc, Fhl2, Tsr2, Pdzd4, Cdkn1a, Hs3st5, Kdm1a, Nop56, Pradc1, Fbxl12, Abl1, Mrps5, Adgrg6, Gpr161, Tal1, Ahdc1, Slc35d3, Tnni1, Spry2, Dbn1, Gnl3, Zfp521, Tmem9, Adgrg1, Ddah2,
Czib, Dnaja1, Rgs12, Nudt5, Zmym2, Pin1, Ttc8, E2f4, Wwtr1, Zc3h14, Smpd4, Nbn, Rrp9, Dlk1, Prkab1, Tjp1, Pawr, Poldip2, Gmpr, Cibar1, Dkc1, Macroh2a1, Cand2, Ankle1, Nfatc2ip,
Ptprcap, Glrx3, Gprasp3, Ciart, Myb, Eef1g, Cct4, Rpl12, Bccip, Nasp, Dynlrb2, Mettl1, Slc16a6, Tef, Lamc1, Slc43a1, Eno2, Grsf1, Cps1, Spire1, Gcsh, Ddx4, Cdkl5, Fn3krp, Ccdc8,
Sart3, Vkorc1l1, Grwd1, Slc30a9, Tro, Lgals9, Tnfsf4, Mad2l1, Cbx5, Myorg, Snrpb, Fyttd1, Ccdc85c, Golm2, Opa3, Serinc5, Lama5, C1qbp, Nampt, Ust, Ube2e2, Stk39, Clnk, Smarcc1, Ydjc,
Fitm2, Dmtf1, Arhgef17, Flt1, Kdm4b, Msi2, Stau2, Olfm3, Far2, Rsl24d1, Orai2, Uba2, Mdh2, C1qtnf6, Rrad, R3hcc1, Clic5, Entrep1, Tpd52l2, Ints10, Abcb6, Klhl42, Slc16a10, Cox7c, Hspa2,
Srprb, Nat10, Rai14, Asns, Lrfn4, Hras, ZNF317, Otud4, Gpr39, Ctnnal1, Cand1, Samm50, Prtg, Prkar2b, Enkd1, Slc7a8, Phlda3, Grik5, Cdc34, Nde1, Cdk2ap1, Eprs1, Fubp1, Satb1, Ctsl,
Pou3f2, Hnrnpk, Itga2b, Lpin2, Pals2, Homer3, Zfp687, Pkn3, Cxxc1, L3mbtl2, Fkbp4, Rrn3, Ccdc137, Cdyl, Pprc1, Slc7a3, Atp10a, Zbtb10, Npm1, Ociad1, Slc1a4, Pbx2, Usp49, Polr1c, Blm,
Wdr13, Utp18, Ybx3, Pgrmc1, Srpk1, Mbtd1, Nuak1, Trim27, Reep5, Plk4, Shfl, Hgh1, Rcc1l, Csnk2a2, Plxdc2, Arap2, Wdr74, Polr2f, Mettl16, Khdrbs3, Ddx51, Samd1, Nadk2, Dnajc8, Gid4,
Rps23, Prkaca, Rangap1, Tomm70a, Dnajc11, Meis2, Nt5dc3, Twnk, Dlst, Nabp2, Ccdc25, Nr2f6, Senp6, Ptpn11, Jmy, Ccnb1ip1, Alyref, Cdkn2b, Tomm5, Ranbp17, Glrx5, Steap3, Zmat3, Ppp1r13b, Ppid,
Dlx3, Arfgap2, Hax1, Shf, Prmt7, Ccr2, Mipol1, Rfc5, Zpr1, Bend4, Aars2, Fam20b, Dach1, Mllt3, Pex11a, Tlk2, Khsrp, Cdk8, Tor1aip2, Pcbp2, Csnk1e, Hmgn1, Tsn, Cops3, Dlg3,
Cct5, Hspa9, Pold2, Tnfrsf10b, Alkbh1, Timm50, Hoxa10, Cars1, Myo16, Sgk1, Mad1l1, Gkap1, Cdh2, POM121C, Phc1, Capn5, Bcl7a, Urb1, Polr2m, Lif, Tanc1, Xpo4, Thumpd1, Mycn, Elp4,
Nhlrc2, Tnfaip6, Cdc37, Lpar2, Inka1, Rpap3, Larp1b, Miip, Exosc8, Brd3, Polr2d, Tns1, Frmpd1, Actl6a, Mrpl49, Tmem201, Rrp12, Auts2, Shroom3, Eif4h, Thbd, B4galnt3, Wdr82, Eif4a1, Sub1,
Brinp1, Psmd7, Nrgn, Smox, Nckap1, Cops7a, Bcl7c, Sars1, Btbd1, Haus7, Tmx2, B4galt4, Eef1b2, Pa2g4, Pmpcb, Crk, Alox5, Larp7, Cdc14b, Polr2e, Il9r, Wt1, Tfap2c, Klhl22, Nppb,
Ppif, Sox12, Pabpc4, Ndnf, Zfta, Lzts2, C2cd5, Mnd1, Pip5k1b, Tpsg1, Usp48, Zbed4, Slc29a2, Zbtb11, Grm4, Ppat, Fam171a1, Mogs, Apex1, Rasal2, Iars2, Rpl21, Hsp90ab1, Slc39a10, Pgrmc2,
Ell2, Pabpn1, Cep170, Psat1, Elob, Ptpa, Uspl1, Tet1, Phf10, Samd14, Rbm39, Ikzf2, Msh6, Ms4a2, Slc16a1, Erich2, Irs2, Srd5a1, Lrwd1, Togaram1, Cdc25a, Usp40, Ctps1, Ppie, Myct1,
Exosc3, Glis2, Nol9, Pcdh7, Nolc1, Cd151, H1f10, Nes, Dtna, Ltbp1, Dab2, Cyc1, Wdr18, Kctd3, Rpa2, Polr1b, Atp23, Gfpt1, Mta3, Noc4l, Fads3, Acadl, Mospd2, Slc45a3, Scaf8, Pes1,
Zzz3, Pdgfrb, Abcf1, Ptp4a3, Gps1, Ints13, Zfp827, Cstf2, Cdh3, Il31ra, Hycc1, Rcc2, Nle1, Aebp2, Stip1, Csrp3, Tom1l1, Rnf150, Tfdp1, Jade1, Abl2, Idh3g, Nynrin, Zfp91, Zfp451,
Prmt3, Bysl, Eif3e, Mtss2, Mcm2, Zfp2, Farsa, Cenpp, Srsf9, Klhdc3, Thbs2, Nfix, Eml5, Nr1d2, Anapc7, Qtrt1, Puf60, Kti12, Hectd2, Mllt10, Adamts3, Zmym3, Cul1, Cd34, Cfl1,
Zmynd19, Heatr3, Pebp1, Mdm4, Twsg1, Ints2, Mchr1, Flt3, Thoc3, Rabep1, Ncbp1, Zfp768, Ppp1r15a, Rbbp4, Cercam, Ipo4, Cenpv, Endod1, Abce1, Rpl7, Col18a1, Trim36, Ftsj3, Ifrd2, Gpc1,
Brpf3, Xpot, Ninl, Cavin1, Adgra3, Crispld2, Fkbp10, Rpl5, Slc12a4, Exosc2, Uhrf1, Dact2, Isg20l2, Gch1, Rnps1, Hmgb3, Inppl1, Emg1, Socs5, Pex5, Vdac1, Cdc42bpa, Trim35, Pbdc1, Ddx17,
Rnf168, Phf23, Kctd5, Ebna1bp2, Mcm7, Aqp9, Kansl1l, Hes1, Per2, Nifk, Trim28, Cracd, F2rl3, Pole3, Dnmt3b, Atic, Higd1a, Dnase2b, Pde11a, Magohb, Pi4k2b, Fgf3, Pds5b, Ddx39b, Gria2,
Cyp51, Polr2c, Pdgfc, Tle3, Arhgap29, Cd27, Bcar3, Trib2, Plpbp, Snu13, Atp5f1b, Nop14, Dnajc21, Banf1, Casc3, Tll1, Tyms, Prmt1, Las1l, Hook2, Gspt1, Dnm1l, Cpsf4, Aldh6a1, Dync1li2,
Dkk2, Smarcd1, Eif2b3, Ttc27, Sf3a1, Ormdl3, Rrs1, Tmtc2, Fbxo10, Zhx3, Pus7, Ak4, Trp53i11, Map7, Eef2k, Cma1, Mex3c, Epha7, Ppan, Fzd5, Hoxa3, Runx2, Fpgs, Romo1, Ndufs7,
Trmt10a, Celf1, Vangl1, Ccnb1, Nmd3, Tfam, Ilkap, Hoxa11, Rbpms2, Dusp18, Bcap31, Gnas, Cad, Hdgf, Fads2, Pcbp4, Ppa1, Smim1, Armcx1, Htr1b, Pcdhb15, Zfp146, Eml4, Micos10, Sh3bgrl2,
Spock2, Jag1, Large2, Patz1, Ppp1r12b, Rae1, Shank3, Zbtb35, Csnk1d, Crb3, Edrf1, Mboat2, Cers4, Ctxn1, Srsf6, U2af1, Pcdh9, Mcub, Slc16a12, Timm17b, Nphp1, Zfp318, Rrp8, Chchd3, Tipin,
Cacybp, Tspo, Kars1, Htra3, Plod2, Map4k3, Fkbp3, Rag2, Adsl, Tgm2, Plcg1, Perp, Phka2, Slitrk2, Prpf3, Pakap, Slc30a4, Mapk8ip1, Nelfcd, Arl2, Rtl5, P2ry1, Prkaa2, Il1rl1, Stard7,
Bbs1, Sall2, Mgarp, Trip13, Suv39h2, Srm, Cdh9, Sgcb, Celsr2, Psme3, Plek, Mrps26, Zfp365, Tlcd1, Gabpb1, Osgep, Actr1b, Armcx2, Senp3, Col6a3, Plcxd1, Fads1, Tmem151b, Usp11, Cdk4,
Dcph1, Haus5, G3bp1, Naca, Muc13, Wdr77, Srsf7, Rcc1, Adgra2, Ramp3, Lypd6, Nudc, Sdad1, Ahi1, Cdk17, Foxc1, Ctnnb1, Ank, Cdk1, Rabgap1l, Usp6nl, Afap1l1, Thsd7a, Sppl3, Ipo11,
Knop1, Spata18, Slc7a6, Ciapin1, Eif2s2, Cep126, Rbm28, Nap1l4, Tcerg1, Serpinf1, Rbm19, Eif3d, Syde2, Sbds, Ryk, Tshz3, Zfp41, Hnrnpl, Dhcr7, Hnrnpdl, Cd200, Hbs1l, Impact, Orc2, F13a1,
Mak16, Sepsecs, Ttll12, Yrdc, Smad5, Stoml2, Mphosph10, Cenpn, Aen, Slc4a7, Bmp1, Nxf1, Syngap1, Rab4a, Lpar1, Parn, Polr3f, Atp5f1a, Spred1, Idh2, Pqbp1, Dnmt3a, Mettl13, Dvl1, Nup37,
Smarcb1, Zc3hav1l, Rhot1, Eif3b, Sytl5, Bcl2, Ppa2, Rcor2, Lef1, Bex3, Utp4, Prxl2a, Rrm2, Pard3, Fxr2, Gpatch4, Utp3, Ccne1, Maff, Btaf1, Col13a1, Nsun2, Kit, Itm2a, Vps37b,
Chaf1a, Mrpl50, Gnl1, Snrnp40, Ak6, Jag2, Socs6, Mex3a, Ilf3, Ro60, Dis3, Rnf144a, Me1, Nob1, Epb41l5, Eif6, Hmgcs1, Pogk, Fev, Pkn2
